Organism: Homo sapiens
Source: Enrichr library L1000 Kinase and GPCR Perturbations
Set type: genes differentially expressed after knockdown, knockout, mutation or overexpression of the named gene
Resource: https://clue.io/

Up-regulated or higher (300):
AAAS, AAMP, ABCD4, ABHD11, ABHD18, ACOT7, ADARB2, AFF2, AGFG2, AHCYL2, AKR1A1, ALDOC, AOC4P, AP4M1, APOC1, APOO, AQP8, ARHGAP28, ARHGEF17, ATF7IP2, ATP13A2, ATP5PB, ATXN10, AUH, AUNIP,
B3GALT1, B4GALT2, B9D1, B9D2, BAZ1B, BBS1, BCAS1, BCKDHB, BRCA1, BTG4, BTK, BTN2A2, C14orf93, C1QL1, CAPN5, CCDC170, CCDC33, CCDC87, CD207, CD40LG, CDADC1, CDC20, CDKL3, CENPE, CERK,
CHD4, CHRNA6, CHRND, CIITA, CLEC16A, CLEC4E, CLXN, CMTR1, CNTFR, COASY, COG5, COX10, CPED1, CREBZF, CROCC, CS, CST5, CTAGE1, CZIB, DCPH1, DHRS7, DIAPH2, DNAH2, DNAI2, DNASE2,
DNASE2B, DPH5, DRC11, DROSHA, DYNC1I2, DZANK1, EBF2, EGFR, ELOVL5, ELP6, ENY2, EPB41L1, ERCC3, ESRRA, EYA3, FAM110B, FASTKD4, FBXL2, FBXW7, FCHSD2, FLJ11710, FNDC4, FOXL1, FRK, FUBP1,
FUT3, GAPDHS, GFPT1, GIGYF2, GNL3L, GNL3LP1, GPATCH4, GPR135, GPR88, GPRC5C, GRIP2, GTSE1, H2AC13, H2AC4, H2BC10, H2BC6, HEXA-AS1, HMGN5, HOXB8, HSPA9, HTN3, HTR6, IDE, IFNA21, IFNA6,
IFT56, INTS3, IQSEC3, IRGQ, KCNC1, KCNC2, KCNK15, KCNK5, KCNQ1, KDM1A, KIF25-AS1, KIF3B, KIF5A, KLF17P1, KRT75, LAPTM4B, LCOR, LGALS2, LIG3, LILRP2, LLPH, LMTK1, LOC100128640, LOC100129250, LOC100506162,
LOC81691, LPL, LRRC36, LTA4H, LY9, MAGEH1, MAGOH, MAK, MAP3K14, MAP3K20, MC2R, METTL8, MIP, MIPEP, MIR9-1HG, MKRN3, MKRN7P, MMP27, MORF4L1, MORF4L2, MRS2, MTF1, MTNR1B, MUC5AC, MYBPC3,
MYCL, NAV3, NDUFS8, NEUROD4, NFATC3, NFKB2, NKAIN1, NKX3-1, NOL3, NOS1, NPR1, NPY6RP, NSD3, NUMA1, NXT1, OPA3, OPRM1, OR12D2, OR2H1, OR5I1, OR7E156P, OR7E24, OSBPL1A, PABPC3, PACRG,
PCDHA2, PCDHB11, PDCD11, PDE6D, PECR, PEX5L, PGGT1B, PHKA1, PHLDB1, PIK3R2, PLXNA2, POU5F1B, PPP4R4, PPP6R1, PRDM10, PRSS53, PSMG2, PTPRN2, RABL3, RAD23A, RAP1B, RASAL2, RBM17, RBMX, RBMXL2,
REPS1, RGS6, RIOK2, RPL31, RPL7, RPL7A, RPS18, RPS28, RPS6, RPS6KA4, RRAD, S1PR2, SATB1, SCNN1G, SF3A3, SH2B2, SIVA1, SLC17A4, SLC18A3, SLC30A10, SLC37A4, SLC43A1, SLC5A4, SLC5A7, SLC66A3,
SLC67A1-AS, SLC6A2, SMR3A, SMR3B, SNN, SNTB2, SSUH2, SSX5, ST20, STARD8, SULT1C2, SYNJ2, TACC1, TAS2R7, TBC1D8, TBC1D8B, TBR1, TLL2, TMEM160, TMEM209, TMEM238L, TNNT1, TOR4A, TRADD, TRIM48,
TSPO2, TUBA4B, TULP2, UBE2O, UNC93A, VARS1, WAS, WDR55, ZC3H7B, ZDHHC11, ZFP2, ZFP37, ZKSCAN3, ZMPSTE24, ZNF185, ZNF287, ZNF443, ZNF556, ZNF574, ZNF576, ZNF771, ZNF778, ZNF835, ZNF84, ZNHIT2

Down-regulated or lower (300):
CPEB3, IPO9, STK3, NPTN, BCAS3, DGKE, SCGB1D1, STMN2, CDKN2D, CALCOCO2, DNM3, KIR2DL1, RRAS, HYAL2, FOXM1, ORMDL2, DDAH2, ZBED4, ATP6V0A2, EIF5A2, HOXD12, CUL4A, CNNM1, ZNF395, CASKIN2,
ITPR2, EDNRB, SLC18A2, SLC20A2, TNFRSF11B, YIPF3, PROS1, CBARP, PATZ1, MCUB, ZAP70, CNTN5, TTC13, EPB41L3, TXNRD3, MSMO1, SHC1, TRAF3IP2, CD44, ACTG2, ST8SIA5, PIGZ, HCG4B, TGFB2, GRTP1,
ECM2, SLC67A1, CCN1, PIAS1, PSMA5, MIA3, SFT2D2, RPL39, MEAK7, ZNF407, CD8B, DKK2, LMF1, LRAT, FBXO24, LIG4, CTSF, ZNF410, ZNF814, TRIB3, WASHC3, NMUR1, KIAA0040, GNAT3, PKN1,
SCRT1, GRIP1, BRIX1, HDC, MLC1, EXT1, NDUFB11, IGLV2-23, TSR3, DES, PCSK7, MRPS14, SUSD5, CDK13, LOC282997, ERG, MIR22HG, TBCC, HBP1, RASSF8, MSH4, SLC1A6, PPIA, LOC100134713, NAP1L3,
H1-2, RC3H2, EGOT, UBL5, SSH1, LPAR4, ISCA1, HCRTR1, INPP5J, SP2, VPS28, SIGIRR, RPN1, CTH, KIAA0319L, ABCB11, CLEC4M, NUP160, GAS2L1, RAG2, ERAP1, CLBA1, CHM, GZMH, CNOT4,
ITPKB, ZNF549, ANXA11, PRDM5, MTMR9, C1orf116, PAF1, TRBV10-2, MLLT3, AFAP1, RAB21, GBX2, GPR32, SPOP, SSTR1, LRRC37A4P, AQP4, COIL, NAGLU, COLQ, CDH8, NOP16, FHL1, APEH, MEG3,
HOXD13, SOX30, ISG20L2, NEK3, ITGA4, QRICH1, SERF2, DUSP22, ACAP2, GALT, PRSS1, VPS13D, SYT1, ACVR2A, TMEM121, MAN1A2, MTMR6, RAB40AL, CGREF1, APOLD1, LRRC19, PLEKHM1, MLL4, PSMD8, S1PR5,
ADAM2, FLAD1, GCM1, GPR107, MATK, ERG28, HMGCS1, ADGRL1, GFM1, BABAM1, MMP26, RPSA, GP5, ZNF174, USP32, FAM131B, ZNF391, TTC23, ARMC8, PPP1R12A, UNC45A, DESI1, SYNPO2L, STX11, GDE1,
OCLN, NBL1, POLR1E, SDC1, AMH, PPIEL, IREB2, LAG3, LOC284244, GOSR2, RRP7A, TBC1D22B, IP6K2, GRB7, TMOD2, DDAH1, ZNF41, HPGD, CCAR2, PP14571, IHH, CNIH4, PAFAH2, DDX1, POGK,
FDPS, RAPSN, PEX11B, DHCR7, NOX4, GNAI3, GID4, NHP2, SULT4A1, DUSP8, CCL23, ABCA3, NLGN3, MCPH1, BACH1, BCL11B, CD99, KLHL12, XYLB, PCYT1A, GNRH1, SVIL, IGF2BP3, NF1, CLTC,
EN2, MFGE8, DOCK9, CLEC2D, AMMECR1, NTRK1, STX2, RAB30, MAGEC3, EPB41L4A, DCAKD, CA5B, NUMB, DDT, EPB41, KIFBP, FAM149B1, RAF1, IL22, TEX12, RETREG2, CLSTN1, MMRN1, POLR2J4, NEUROG2,
CKAP4, CHRM4, SLC35B1, GNAT1, SPARC, TIMM8B, REX1BD, ZNF821, CTLA4, LOC220077, GLUD2, PLEKHA5, RADX, CENPI, VEGFD, ANKRD36, DPM1, IGFBP7, HS3ST2, MED6, STRN, GTF2B, DUS4L, TLX2, VGLL3

Gene list: PRKD2 knockdown 96h HA1E
